# LY-278584

Organism: Homo sapiens
Source: Enrichr library LINCS L1000 Chem Pert Consensus Sigs
Set type: genes differentially expressed after treatment with a drug or compound
Resource: https://maayanlab.cloud/sigcom-lincs/#/Download

Up-regulated or higher (246):
ZNF586, ACAT2, GASK1B, SIK1, ID1, TFF1, ALDH6A1, PLPP3, BPIFA1, MMP12, SERPINH1, PRRX1, LRRC15, EYA1, TMEM204, EPAS1, GREM2, CXCL14, ARMCX3, AREG, ADGRA3, MFAP4, AK1, BEX3, TXNDC9,
OAS2, TFPI2, SDS, RAB14, CNN2, FABP5, P4HTM, LPAR1, SPOCK2, RRBP1, SRGN, RGS10, PERP, ZBTB20, NUP85, NNMT, GSTM3, ADAM28, FMO2, MYO1B, LAP3, CA2, IGFBP4, ODC1, CD40,
BGN, AGT, ID4, GBP1, SCYL2, THBS1, LAPTM5, AUTS2, DACH1, MXRA5, NREP, SLA, LMAN1, GSTA1, FST, TWIST1, KRT19, SH3BGR, COL2A1, SNAI2, CBFB, SRPX, PLXNB1, CSRP2, PRPSAP1,
IL6ST, LAMP3, IDO1, NETO2, FKBP5, GPM6B, DYNC1LI2, WFDC2, RBL2, DLC1, VAV3, MUC5AC, OLFM4, CCN1, FCN3, SPARC, KCNJ16, RRS1, ASPN, LPAR6, FXYD1, IL7R, NRP1, TENT5A, C1QA,
MFAP2, TIMP3, LOX, PCOLCE, GPR171, ARMCX2, TCN1, DAB2, GATM, SMAD1, EML4, LAMA4, EDNRA, CALD1, COL5A1, ID3, SOSTDC1, FKBP10, SPINK4, LPL, HEY1, TJP2, NPR3, TGFB3, ANOS1,
CDH11, GPX7, IFRD2, TOB1, TSPAN13, GIT2, RBP4, THBS4, PHKA1, GNG11, ASS1, SERPINE2, ELN, NTRK2, JAM2, BSPRY, FBN1, RNFT1, S100B, PMPCA, SCGB1A1, POSTN, SCRG1, MECOM, TNC,
NBPF10, FBP1, CCN2, HMGN1, TBX2, SLC7A6, ITGA6, HOMER1, INHBA, SLIT2, CAPRIN1, ROBO1, HNRNPM, PSMD10, FAM107A, PPP2R5E, WLS, SELENBP1, ITGBL1, CARMIL1, SOX9, TMEM47, SUMO3, TCIM, GAS1,
PPP1R3C, FCGBP, ITPKB, FPR3, PXMP2, P2RX5, CAVIN1, GNAS, LRRN3, JMJD6, LTBP2, PYCR1, GOT2, TRIM22, ANXA10, CYP2A6, KLF9, LRRC32, DOCK4, PTX3, GSN, ZNF652, NID2, ANGPT1, IFI44L,
COL4A2, EPCAM, LUM, MPC1, ADAM12, FLRT3, TESC, MARCKSL1, IFIT1, LAMB1, OLFML3, ZSCAN18, NFATC3, CCT2, PABPC4, FBLN5, ZNF331, ADAMTS2, CYP1A2, IKZF1, SDC2, IRX5, ITGB2, DCN, ESR1,
RCAN1, RFTN1, PTGER4, AQP1, CYBRD1, KRT5, DDX60, ZC3HAV1, HAMP, CKB, TNFRSF21, RGS1, NGRN, DUSP2, U2AF1, TGFBR2, ARHGAP25, MEIS2, HLA-F, IFI44, TFAP2A

Down-regulated or lower (244):
KLK5, EREG, NPTXR, CTSH, FBXO11, CCL20, WT1, CRYM, SULT1C2, RBM47, SPTSSA, CHST11, CST1, STX1A, COCH, CRCT1, S100A9, GAS7, SERHL2, SPP1, SCG5, TYRP1, EPHB6, DHRS2, ARHGAP12,
NPY1R, CENPU, C2CD5, PGLS, NSG1, RTN1, MAMLD1, APOBEC3A, IARS2, AHNAK, TIMM9, MYOF, AKR1B10, PSPC1, KLF4, SPINK1, IMPA2, LPCAT1, CHN2, AKR1A1, KLK11, BIK, LGR5, ZNF365, SERPINB2,
KLK6, RFX5, UPP1, PSAP, S100A14, UBE2D1, TREM1, GRN, SYT1, NMU, CLCA2, CRYBG1, MS4A3, TOX3, DUSP5, CST6, RNF19B, RNF167, LRRFIP1, CRTAC1, CRK, EIF2S3, CWH43, MAFB, VPS13C,
FUCA1, MNDA, DMXL2, EPHX1, SNX10, SCPEP1, RNASE2, SHTN1, HOPX, ATP11B, CD9, LYPD3, PTP4A3, AQP9, SMPDL3A, BLVRB, FGF13, SQLE, AMIGO2, NPRL2, FGL2, TBC1D9, CRISP3, XCL1, RADX,
SCN3A, S100A8, RRM2, TNFAIP2, GM2A, CHST15, NDN, TSPAN8, DNAJA3, CEBPB, PDZK1IP1, MAGEA3, SLC30A10, DSG1, PTGER3, SCGB1D2, SERPINB4, NPTX2, KLK2, ELANE, SUB1, LGALS3, ST6GALNAC2, IPO13, PTGDR,
CPPED1, RAPGEF2, FGR, TSNAX, MAGEA4, LY6D, SSBP2, DNAJC6, CALHM2, ADRB2, MPO, PLAAT3, AMACR, HMGCS1, PHLDA2, CCL18, IVL, CDC42BPA, TAC1, HEXB, KLK8, CAPN2, BASP1, SHROOM2, S100A7,
SCD, CCDC69, ALDH1A2, RAB38, RBPMS, MAGEA6, ZNF750, ST18, CSTB, VAT1, HNRNPL, GSTP1, ADA, ORC1, LIN28A, GNPTAB, PIH1D1, KLK7, ARG2, FXYD3, GALNT10, PI4KA, MAP3K8, LGALS2, VSNL1,
ADGRG2, MRPS16, CRISPLD2, CYP26B1, KRT81, CD160, TRIB2, C2CD2, KRT7, E2F2, STAR, TUFT1, CSTA, KLK3, SGMS1, CCND2, CST3, HDAC4, KLF11, CCNG2, FADS1, CALML5, ICAM1, PMEL, TLR4,
RMND5A, ALDH1A3, ATP6V1E1, STMN2, EPS15, ALDH2, PLBD1, INAVA, NOP53, STEAP1, S100A12, EGR3, SPARCL1, NDRG1, CDK19, ARF6, DEPP1, TLE1, TUBB6, TKTL1, ABCA12, MTMR11, ATP6V1D, APOBEC3B, CLTB,
ACSL1, MRPL57, CST4, ALOX15B, HSPA12A, SPOCK1, SMC1A, S100P, RAP2B, CCK, TNFSF10, STMN4, SERINC5, MPP1, HOMER3, OPN3, EFHD2, REEP5, IFITM1
